Organism: Homo sapiens
Source: Harmonizome dataset Tahoe Therapeutics Tahoe 100M Perturbation Atlas
Set type: drug perturbation
Association: gene-drug perturbation associations by differential expression of gene following drug perturbation
Measurement: gene expression by RNA-seq

Increased expression (100):
MT2A, HSP90AA1, PABPC1, HSP90AB1, FTL, FTH1, HNRNPA1, RPS4Y1, IGFBP3, TPM3, WAC, TPD52, PCBP2, ITGB1, TOP2A, KTN1, NOP58, ZFAND3, ZNF292, RPL7, FGB, CRIM1, RBM39, UBC, RICTOR,
WDR43, TPI1, RNF145, PLOD2, CCNL1, RPL17-C18orf32, KIF5B, RPS12, TXNRD1, PFN1, RPL19, ADAM9, TFPI2, NUP58, MSN, EIF1, UBR5, ADAM17, EEF2, KMT2E, RBM25, CYP24A1, EEF1A1, RPL18, AKAP13,
CNOT1, NCKAP1, YY1, USP3, SFPQ, RSRC2, MLLT10, FXR1, EIF4G2, PUM1, PSMD14, SOD2, DDX24, NFKBIA, HIF1A, SRRM1, HNRNPM, MYOF, RPL3, TRA2A, DYRK1A, ZNF207, CHD1, TFG, CDC73,
BRD2, EIF5, PPP2R2A, SON, AP2B1, SREK1, CTNNB1, MAP3K2, CUL3, SPTBN1, CLU, BCLAF1, YME1L1, NPM1, FOSB, PUM2, ASTN2, HSPA9, NAMPT, DYNC1H1, RPS19, LDHB, YTHDC1, SLC2A3, RLF

Decreased expression (100):
PITPNC1, THSD4, PTMA, ACTG1, ROBO2, PDE4D, IGF2, TMSB10, VIM, TM4SF1, IER3, RPL35A, CMIP, TPT1, BICC1, DOCK5, ZBTB20, EGR1, SAMD4A, MTHFD1L, GLIS3, MAML3, CAVIN1, EGFR, SVIL,
SHANK2, KCNMA1, VCL, OSMR, SERPINE2, EHBP1, HDAC9, BABAM2, EFNA5, ARPC2, RPLP1, S100A6, EXT1, GRAMD1B, RPS24, CSGALNACT1, AHNAK, SRGAP1, HMGA2, NEGR1, SIPA1L1, PCNX4, HSPA5, CUX1, IGFBP4,
MYL12A, AGAP1, CDK12, PYGL, TFPI, RPL34, ARHGEF28, RAD51B, USP34, DHRSX, TAS2R14, ANGPTL4, COXFA4L3, NF1, POTEF, BASP1, NEBL, DOCK4, SEMA3A, CFLAR, INTS6, ATG7, AK1, FBXO11, HLA-E,
ARHGAP26, SLC35F3, TPM1, MSRB3, RPL38, SLC25A37, TPM4, ZMYND8, DST, WNT2B, FOXP1, TTC28, RERE, PCED1B, KYNU, FDPS, NAV3, YWHAB, ZSWIM6, UBASH3B, RPS21, KPNB1, NLK, BICD1, FBXL2

Gene set: LY-2584702 (tosylate salt)_NCI-H2030
LY-2584702 (tosylate salt) perturbation in NCI-H2030 cell line (Tahoe Therapeutics)
